Redistribution Gr Monomers Dimers GSE68160 1
Mus musculus, Enrichr library RNAseq Automatic GEO Signatures Mouse

Study: GSE68160
Set type: genes differentially expressed between conditions of a GEO RNA-seq study

Up-regulated or higher (250):
1600014C10Rik, 2510009E07Rik, Abl1, Acss2, Acvr2a, Adam8, Adcy7, Adgre5, Adora2b, Adrb2, Adss1, Afap1l1, Agap1, Agfg2, Ammecr1, Anln, Ano6, Antxr2, Aph1c, Apoc2, Apoe, Arhgap45, Arl11, Asxl1, Atp13a2,
Aurka, Aurkb, B3gnt8, B4galt1, Bcat2, Bcl2l1, Bub1b, C1qc, C5ar1, Cacna1d, Cbr2, Ccna2, Ccnb1, Cd207, Cd33, Cd38, Cd55, Cd93, Cdc20, Cdc25b, Cdca8, Cdk1, Cep55, Cerk, Cip2a,
Cmklr1, Col18a1, Coro1a, Coro1c, Cspg4, Ctla2b, Cul3, D16Ertd472e, Dapk1, Dbt, Dclre1b, Ddhd1, Ddi2, Dgkz, Dhcr24, Dhcr7, Dhx38, Dock4, Dock5, Dtx2, Eaf1, Ect2, Emilin1, Emilin2, Emp1,
Ezr, F13a1, Fabp4, Fam53b, Fcgr2b, Fermt3, Fgd3, Fgd4, Fhod1, Flcn, Fmnl2, Fosl2, Foxm1, Foxp4, Fstl1, Gdap2, Rgs16, Gga2, Glipr1, Gm20605, Gna12, Gng2, Gpr141, Gprc5b, Gtse1,
Gusb, Havcr2, Heatr6, Hexb, Hip1, Hmga2, Hp, Hs6st1, Htr2a, Htr2b, Ifrd1, Il17ra, Il7r, Ints6l, Iqsec1, Irag2, Itga6, Jaml, Jun, Kcnj2, Kif11, Kif18b, Kif20b, Kif22, Kif23,
Kif2c, Kif4, Klhl6, Kpna2rt, Ksr1, Lair1, Lcn2, Lgmn, Lhfpl2, Limd2, Lox, Lrrc75a, Lyve1, Marveld1, Mast3, Metrnl, Mfsd11, Mki67, Ms4a4a, Ms4a6b, Ms4a6c, Ms4a6d, Mtfr1l, Mtss1, Myo10,
Myo7a, Napepld, Ncaph, Nek2, Net1, Nhsl3, Nisch, Nptx1, Nt5dc2, Nus1, Osbpl3, Osgin1, Pabpn1, Pag1, Paqr7, Pcyt2, Pdxk, Peg10, Per1, Pgap6, Phaf1, Phf19, Pid1, Pik3cg, Pimreg,
Plekha1, Plin2, Plk1, Plod1, Plpp1, Plscr1, Plxdc1, Ppp1r12b, Prc1, Prkacb, Prmt2ip, Prr11, Psd3, Ptges, Pmp22, Tns1, Rab20, Rac3, Racgap1, Rnase4, RP24-560O24.2, Rrad, Rxra, Samsn1, Scamp1,
Scarb1, Sdc4, Sema6b, Serpinb1a, Serpine2, Sgk1, Sgms1, Sgo2a, Sgsh, Sh3bp1, Sh3tc1, Sipa1, Slc25a10, Gda, Slc25a37, Slc27a1, Slc29a1, Slc36a1, Slc43a2, Slc7a2, Slc8b1, Smim3, Snx18, Snx24, Soat1,
Xdh, Spaca6, Spag5, Srfbp1, Stab1, Stk24, Tcn2, Tgfbr1, Thbs1, Tlr13, Tm6sf1, Tmem38b, Top2a, Tpd52, Trem1, Tsc22d3, Tsc22d4, Tspan14, Tuba1c, Tubb4b, Ubald1, Usp2, Wdr3, Wdr91, Wipi1

Down-regulated or lower (250):
A530064D06RIK Abcg1 Acsl1 Actn1 Adgrg6 Adh7 Ahnak Ahr Akr1a1 Akt2 Alpk2 Appl1 Aqp9 Arhgap26 Arhgef3 Arid5a Arl4c Arl5c Armcx6 Asph Atp6v0a1 Axl B4galt6 Bcl2a1a Bcl2a1d
Blnk Blvrb Btg1 Cadps Calhm6 Capn5 Carhsp1 Casp3 Cav1 Ccl17 Ccl22 Ccl24 Ccnd2 Ccr2 Ccr5 Ccr7 Cd180 Cd200 Cd200r1 Cd300e Cd300lb Cd300ld Cd300ld3 Cd40 Cd52
Cd53 Cd5l Cd74 Cd83 Cd86 Cdkn1a Cdkn1c Cfh Chmp1b Ciita Clec4n Clec7a Clic4 Cmtm6 Cnn3 Coxfa4l3 Cpne8 Creg1 Csf3r Csrp1 Cstf2 Ctsc Ctss Cttnbp2nl Cxcl10
Cxcl16 Cxcl5 Cyth4 Dck Dcstamp Dhrs9 Dse Ednrb Etv3 Evl F10 Fam177a Flt1 Fst Fut8 Fzd1 Gbp2b Gfpt1 Gk Gnb4 Gpc1 Gpr132 Gpr85 Gpsm2 H2-Aa
H2-Ab1 H2-Ea H2-Eb1 Hal Hbegf Hdc Hif1a Hk2 Homer1 Hpse Hsd17b11 Ifit1bl1 Igf2bp2 Ighv14-1 Il10ra Il12b Il1a Il1b Il1rn Il21r Il4i1 Inpp5b Irf8 Itgal Itgb2
Itpr2 Jak2 Jarid2 Kdr Sco1 Klf6 Klrk1 Kremen1 Ktn1 Kynu Lad1 Lck Lipg Lpl Lrrc32 Lrrc8c Ly75 Lztfl1 Mab21l3 Maf Marcks Mbnl1 Mdfic Med13l Mmp12
Mxd1 Myadm Mylip Myo1e Myo1f Myo1g Nectin2 Niban1 Notch2 Nox1 Npy Nr4a3 Nudt9 Lnpk Olfm1 P2ry14 Pakap Pdpn Pfkp Pikfyve Pilra Pkp4 Pla2g4a Plau Plxdc2
Ppm1h Prdx1 Prdx6 Prkcb Prr5l Ptger4 Ptgs2 Rab43 Rac2 Ranbp2 Rasgef1b Rbpj Rftn1 Rgl1 Rgs2 Rin2 Rassf4 Rnd3 Zfp36 Rnf213 Rras2 S100a11 Samhd1 Samtor Sbds Scimp
Sema4a Serpinb2 Serpinb9 Serpinb9b Shisa3 Slamf8 Slamf9 Slc28a2 Slc28a2b Slc30a1 Slc40a1 Slpi Snn Socs1 Sowahc Sp140 Sqor Src Srgn St3gal5 Stat5a Stim2 Swap70 Tagap Tbc1d9
Tbl1x Tgtp2 Themis2 Timd4 Timp1 Tle3 Tmem131 Tnc Tnfsf4 Tnip3 Treml6 Tsc22d1 Ubxn2a Upp1 Usp47 Vcam1 Vipas39 Vnn3 Vps37b Vrk2 Zbtb32 Zc3h12d Zranb3 Zyx
